# Spen Serves Scaffold Coordinate GSE144234 1

Organism: Homo sapiens
Source: Enrichr library RNAseq Automatic GEO Signatures Human
Set type: genes differentially expressed between conditions of a GEO RNA-seq study

Up-regulated or higher (250):
HLA-E, IKZF2, EIF4A2, TMEM33, TRAK1, PGM2L1, MCL1, THBD, DUSP5, ANXA2, CSNK1E, PRTG, NPM1, KLF6, LPP, ACTB, DUSP1, PLK2, HDAC9, JAG1, GALNT15, YOD1, SDC4, PFKP, UGCG,
CD59, ENC1, TGM2, POLR3G, USP36, SACS, SLC75A1, ITPRIP, CBLB, CAMK2D, ERRFI1, STC2, PVR, VAT1, EREG, EPAS1, ANKRD52, DHX15, CDK8, HSPA8, CCBE1, SPARC, KLHL21, SLC39A8, EIF3C,
ACVR2B, SMG1, BIRC3, EPB41L3, LARP4, KARS1, USP53, ABLIM3, ELL2, TLE1, LIMCH1, EGLN1, AFAP1L1, DYRK2, TCP1, FAT1, RPIA, GPR176, EFEMP1, LRRFIP1, ABL2, EPG5, ARHGEF28, VIM, ETS1,
LAMB1, GADD45B, RRP12, DHRS2, GBE1, CREB5, SLC38A2, TBC1D4, PHLDB2, SAT1, F3, WDR1, MAOA, KRT75, TUBB3, EIF5A2, NT5E, LIMA1, COL4A2, CASP4, RBM19, GNL2, C21orf91, KIFC3, RELB,
MDN1, ZMYND8, FBL, SPRY4, PLXNA2, CCT2, CITED2, MT2A, NFKBIA, THBS1, SLIT2, COL4A1, TSC22D1, ZNF281, FNDC3A, PALM2AKAP2, CXCL8, TAP1, SLC2A3, FOXO1, GRB10, NAMPT, PLPP3, CXCL2, ADAMTS6,
IGF2BP2, JUNB, USP31, ZC3H12A, DDI2, EIF2S3, ATP8B1, NRCAM, MT-CYB, HHIP, CCT8, TMEM131L, ENO1, IL33R, TBX3, SLC7A2, MICAL2, CCT7, NFKB1, DOCK4, HEG1, SOD2, RELN, ICAM1, CNKSR3,
MSN, DDX18, CD55, FLNA, AHNAK, LMCD1, TFRC, IL1A, EDN1, AKR1B1, SLC25A37, IRAK2, FLNB, CCT4, ADAMTS9, CAB39, DCN, DYNC1H1, IER3, UAP1, MYO10, MT-CO2, CCDC86, PGM2, HIF1A,
ZC3H12C, PHLDA1, ANKRD33B, TMEM132A, LAMB3, ZFP36L1, TMSB4X, CPED1, ACTG1, TLR2, CTSB, RAB31, TNIP1, AXL, CCT5, TRABD2A, CRIM1, RIN2, UBE2D3, MAP3K1, MT-ND4, PNRC1, SNAPC1, AKAP12, PPIF,
BCL2L1, CADM3, SMS, TNC, IPO5, ACTN4, LDHB, ATP13A3, AGO2, RHOB, LRRK1, TFPI2, AREG, IRS2, CDK7, TXNRD2, HMGA1, UBC, CCN1, CCN2, PKM, ZNF697, BCAT1, EIF4A1, DDAH1,
BTBD3, TNFAIP3, TMEM158, PID1, FSCN1, PAQR3, CCNG1, IL1R1, BAMBI, NUDCD1, MYC, CHD7, DNER, MARCHF4, NFKB2, CLDN1, AOX1, TPM4, PRKCH, PDLIM5, VGF, TNFRSF9, MAN2A1, HEATR1, COL8A1

Down-regulated or lower (250):
ABCB7, ABCC3, ACAP2, ADGRF5, ADGRL1, AFF2, AGAP1, ALDH3B1, ALDH6A1, ANPEP, ARHGAP35, ARHGEF2, ARL6IP1, ARL6IP5, ARNT, ASH1L, ASH2L, ASPM, ATF6, ATP6AP2, B4GALT1, BBX, BIRC5, BLVRB, BMI1,
BNIP2, C1GALT1, C3, C6orf62, C6orf89, CALCOCO1, CASP3, CBX5, CBX6, CCDC50, CCDC80, CCNB2, CCPG1, CD109, CDC42EP1, CDC6, CDR1, CENPE, CENPF, CHD9, CHMP3, CIT, CKAP2, CLDND1, CLGN,
CLSTN1, CLU, COL5A1, COL6A2, CPD, CREB3L1, CSNK2A2, CTDSP2, CTSD, CYBRD1, CYP4B1, DHCR24, DLG5, DNAAF5, DPYSL2, DR1, DTD1, EBPL, ECE1, EDEM1, EEF1A2, EFCAB14, EGR1, EIF4EBP2, EPB41L1,
EPHX1, ETV5, FAF2, FAM120A, FAM234A, FBLN1, FKBP10, FOXM1, FTH1, FTL, FYTTD1, GNPDA1, GPAA1, H2AC13, H2AC17, H2BC15, H3C10, H3C3, H3C7, H4C11, HERPUD1, HMGN2, HMMR, HPS3, HS6ST3,
HSPA5, HYOU1, IARS2, IDH1, IGF2R, IL1RAP, IL20RB, INIP, INSR, IPO8, IQGAP3, ITGB4, ITPR1, ITSN2, JADE2, KIF4A, KLF9, KTN1, LAMB2, LAPTM5, LDLRAD3, LMAN1, LMBRD2, LRP1, LRRFIP2,
LSM14A, MAGT1, MAT2A, MEF2A, MFN2, MFSD6, MGAT1, MIA2, MIA3, MKI67, MLEC, MMP2, MRC2, MXD1, NCAPG, NCK2, NELFE, NFIC, NFIX, NPTX2, NRAS, NRP1, NUCB1, NUCB2, NUCKS1,
NUDT3, NUF2, NUMA1, NUPR1, NUSAP1, OPA1, PAK2, PALLD, PCDH9, PDIA3, PHACTR2, PIAS1, PLEKHA2, PNRC2, PPEF2, PPT1, PREPL, PRKRA, PRR11, PSIP1, PTMS, PTPDC1, RAB11FIP1, RAB12, RAD23A,
RBCK1, RBFOX2, RMND5A, RPRD1B, RPRD2, RRM2B, RTF1, RTN3, S100A10, SAPCD2, SCN9A, SEC62, SEMA5A, SERP1, SGO2, SH3GLB1, SKAP2, SLC20A1, SLC23A2, SLC25A23, SLC2A1, SLC44A1, SLC7A11, SMIM14, SNAP29,
SOAT1, SORL1, SORT1, SPAG5, SPCS2, SPEN, SPOCK1, SQSTM1, SRPK2, SSBP3, STIM1, STK24, STMN1, SUCLG2, SYNE1, SYNPO, SZRD1, TACC1, TADA3, TBC1D5, TCEA1, TCF12, TGFBI, TGOLN2, TMBIM6,
TMEM106C, TMX4, TNFRSF1A, TNRC18, TOP2A, TP53, TPM3, TRIB3, TRIM24, TRIOBP, TSC22D3, TXNIP, TXNRD1, UBE2J1, UBR7, UBXN4, UNC5B, USP47, VAPB, VEGFA, VSIR, VSTM2L, ZMAT2, ZMAT3, ZSCAN31

Study: GSE144234
